Organism: Homo sapiens
Source: Enrichr library LINCS L1000 Chem Pert
Set type: genes differentially expressed after treatment with a drug or compound
Resource: https://clue.io/

Up-regulated or higher (17):
- FST (follistatin)
- SPAG7 (sperm associated antigen 7)
- ABHD5 (abhydrolase domain containing 5, lysophosphatidic acid acyltransferase)
- CYTH2 (cytohesin 2)
- EBP (EBP cholestenol delta-isomerase)
- NMT1 (N-myristoyltransferase 1)
- ETV2 (ETS variant transcription factor 2)
- CAPN9 (calpain 9)
- CEP104 (centrosomal protein 104)
- ZNF821 (zinc finger protein 821)
- CHKB (choline kinase beta)
- CRYZ (crystallin zeta)
- CAPN10 (calpain 10)
- CAPN1 (calpain 1)
- HNRNPH2 (heterogeneous nuclear ribonucleoprotein H2)
- ZNF83 (zinc finger protein 83)
- ANKRD2 (ankyrin repeat domain 2)

Down-regulated or lower (15):
- AASS (aminoadipate-semialdehyde synthase)
- APBA1 (amyloid beta precursor protein binding family A member 1)
- ATP2B1 (ATPase plasma membrane Ca2+ transporting 1)
- BCLAF1 (BCL2 associated transcription factor 1)
- BZW1 (basic leucine zipper and W2 domains 1)
- CAB39 (calcium binding protein 39)
- CORIN (corin, serine peptidase)
- DTNB (dystrobrevin beta)
- FAM149B1 (family with sequence similarity 149 member B1)
- JPT2 (Jupiter microtubule associated homolog 2)
- LDAH (lipid droplet associated hydrolase)
- NPC1 (NPC intracellular cholesterol transporter 1)
- NPRL3 (NPR3 like, GATOR1 complex subunit)
- SH3BP5 (SH3 domain binding protein 5)
- WASHC3 (WASH complex subunit 3)

Gene set: CPC018 HT29 6H-molsidomine-10.0
